HD Grade 0 Markers In Human Frontal Lobe BA4 (HG-U133A) GSE3790
Homo sapiens, Enrichr library HDSigDB Human 2021

Study: GSE3790
Set type: gene signatures collected for Huntington's disease research
Resource: https://www.hdinhd.org/

Genes (388):
TNK2, POLR2J2, EFR3B, DAZL, H4C3, ARF1, FADS3, IDH3A, TMEM259, WT1-AS, VPS13C, H4C16, GPR137, PRKACA, ADD1, RABEP1, P4HB, KIR2DS5, ARIH2, GRIK3, H4C11, CSNK1D, NOLC1, HSD17B6, TM9SF4,
CD2, EDDM3A, PEDS1-UBE2V1, FOXO3, BRD8, DST, FHL1, KCNJ9, JPH3, TFAP2A, SNCAIP, KIR3DP1, TSR3, PEDS1, RPLP2, CLASP2, TTC9, KIR2DL5B, UGT1A7, DDX24, PPP1R3D, CEP162, PMS2, GDE1, MAPT,
SLC25A28, APBA2, IFNA2, KCNJ1, KPNA6, PKD1, MAP2K2, ZER1, FN1, DISC1, HSPD1, TPPP, UGT1A9, TIMM8A, CD8A, GAS7, IFNA7, UBE4B, DAPK3, UGT2B17, SPG7, CENPT, WDR91, GMNN, SLC6A7,
FLII, AGPAT3, MAZ, FOXN2, OGA, KIR2DS4, CYP4F3, ALX1, SLC6A8, GPR18, GLYR1, MAP3K7, H4C6, EVL, RTF1, FBXW7, DAZ1, ANP32A, PIPOX, DTX3, H4C12, CPN2, RAP2B, HNRNPCL2, SCN2B,
CACNB1, HNRNPU, ID4, SH3GLB2, CHKA, KIR2DS1, LAMP1, H4C4, PTP4A2, MAPK8IP3, TYRP1, KIR2DL2, SLC2A3, HUWE1, POM121C, ACP1, DKK3, CD226, ATP2A2, TRAPPC10, SPOCK2, POLR2J, PLCL2, CTBS, TUG1,
H4C15, CYP4A22, PDE4A, ETV1, OGT, SENP3, SHC1, FSCN1, UGT2B7, AKAP1, RERE, TGOLN2, LARP4B, SIRPA, TMEM59L, GPC1, BRSK2, HNRNPC, AP3D1, RC3H2, CRISP1, SLC14A1, ARHGDIA, UBE3B, ARHGEF4,
SLCO2B1, DAZ3, CDK16, GRIN1, MARCKS, HNRNPCL4, SIK3, KIR2DS2, IFRD1, CEP68, CDK11B, DHX30, IFNA8, ASB1, POM121, H4C1, RANGAP1, LIMK1, CSNK2A3, NUP98, EXOC7, OPRL1, NR2C1, BTBD2, FAM186A,
SRSF1, NCDN, KIR2DL1, HOXB2, CELSR2, IFNA21, DDX6, PI4KB, ARHGAP35, EGFR, MAPK8IP2, ARHGAP26, OPRM1, TUBAL3, ALDH6A1, SAMHD1, ACOT7, TPGS2, NONO, UGT1A8, ADORA1, BTBD7, KIR2DL4, ABCA6, AIM2,
IFNA17, HSF1, TNPO2, AP2B1, FBLN1, KIR2DL3, DAZ2, GRK2, UBTF, AGAP2, IFNA4, SYT5, H4C2, KIR3DS1, RBMS1, PRPF31, GNB1, MAPRE2, CSNK2A1, UGT2B11, RGS5, CYP4A11, ITPR1, FUS, CENPE,
ADAM23, LIMCH1, GABRP, ABHD6, ARHGEF2, PEA15, SDC2, MAP1B, ORAI2, MIA3, KIR3DL2, CXCL13, RAB3GAP2, ILRUN, IFNA6, PEX5, GALNT2, IFNA14, RPL24, PICALM, IFNA10, OR5V1, CCDC15, LMO2, TOM1L2,
MACF1, A2M, ZNF670, AJAP1, NUP62, TP63, AMOT, ST3GAL2, PTPRN2, PRKDC, SMARCA4, SNCA, MSRB2, BSG, H4C5, RNFT2, IQSEC1, UBE2G2, KIR2DS3, H4C13, RALGDS, BIN1, S100A13, HNRNPCL1, H4C9,
KIR3DL1, MAP7D1, APOOL, IPO4, MTTP, IGSF9B, TSFM, TKTL1, NOTCH2, ST6GAL1, PTPRF, CLPTM1, VPS39, PIP4K2B, UGT2B10, ADAM30, SLC7A8, H4C14, VAMP1, UGT2B15, LARP1, PDE4B, CSNK1A1, ALDH7A1, CDC37,
CDK10, AKT2, CNOT3, ADGRV1, ANP32CP, STMN3, PPP2R5D, TUBA3D, APLP2, ABCA2, DAZ4, KIR2DP1, CDK11A, NIBAN1, IFNA16, H4C8, DDAH1, UGT1A10, UGT2B28, PTPN11, VAMP3, BUB1, CTNNA1, MTMR7, SSR1,
RRAS2, KIR2DL5A, EGLN3, SLC2A14, RAP2A, ELMO2, NFYC, SCAMP5, POM121B, UGT2B4, FZR1, SLC17A4, ANP32E, TMEM63A, BCL2L1, NUMA1, TCF7L2, SIRT4, NCOA1, MID1, MAP3K12, ARID1A, KIR3DL3, PHF2, HNRNPUL1,
OR12D3, APPBP2, UTS2, GRAMD1C, DCN, TUBA3C, POLR2J3, CCN4, U2AF2, POLR2E, NUCB1, GML, TLE4, NPR3, MS4A12, IFNA13, ACAD8, PIP5K1A, ADD3, RBM5, STX16, MFN2, EPYC, IFNA1, CACNG2,
TTPAL, NBN, CNOT8, MLXIP, RANBP3, POLA1, TPP1, MAPK8IP1, SPTBN1, IFNA5, ATP6V0A1, EDC3, EDDM3B
